# CPC013 A549 24H-BRD-A81530502-10.0

Organism: Homo sapiens
Source: Enrichr library LINCS L1000 Chem Pert
Set type: genes differentially expressed after treatment with a drug or compound
Resource: https://clue.io/

Up-regulated or higher (67):
ACO2, ATG9A, ADGRE5, HUS1, COL4A1, DAPK1, RRN3, ADCY9, MIA2, SLC25A46, NT5C, TENT4A, CLU, EAF2, CAPN10, CEP68, APOBEC3A, CALU, NOX4, IL6ST, ACTL7A, ARSD, ERG28, FOXG1, DMWD,
TGFB2, EPHB2, TIMCC, AKAP13, EYA2, H2BC8, GHR, ZNF512B, SYNRG, ENSA, DENR, CH25H, ABCF2, COLGALT2, CCDC92, ABCA6, GNG5, DGCR6L, MAGI1, FERMT2, DPYSL4, BMAL1, CGREF1, CRIPT, CYP1A2,
AGRN, MTMR1, FRZB, FAM135A, SCYL3, CDC42EP1, CWH43, ABCA4, GAPDH, CBLL1, ABR, ABCA5, GRN, ADAMTS8, BIRC2, CNOT6, ADAMTS6

Down-regulated or lower (31):
PPP2R5A, RECK, CFLAR, CRIM1, RGS10, ZNF84, EIF4EBP1, ZNF862, FBN1, ZP2, CRB1, ZZEF1, ZSCAN12, ZNF93, PUM2, ZNF839, ZPBP, BCAT1, MELK, ZNRF4, ZRSR2, DLGAP4, CLDN18, ZSCAN18, DR1,
POLR1HASP, ZYX, KLHL35, ZSCAN16, FKBP4, ZNHIT1
